Gene list: BRD-K19220233_JNK-9L_HME1_24_h_1.11_um
Species: Homo sapiens
Database: Harmonizome dataset LINCS L1000 CMAP Signatures of Differentially Expressed Genes for Small Molecules
Set type: small molecule perturbation
Association: gene-small molecule associations by differential expression of gene following small molecule perturbation
Measurement: gene expression by L1000 assay

Increased expression (131):
- MEF2C (myocyte enhancer factor 2C)
- CXCL10 (C-X-C motif chemokine ligand 10)
- ACP5 (acid phosphatase 5, tartrate resistant)
- IFITM1 (interferon induced transmembrane protein 1)
- LAMP3 (lysosome associated membrane protein 3)
- IFI44 (interferon induced protein 44)
- ALDH1A2 (aldehyde dehydrogenase 1 family member A2)
- LGALS3BP (galectin 3 binding protein)
- RPL31 (ribosomal protein L31)
- NFKB2 (nuclear factor kappa B subunit 2)
- MX1 (MX dynamin like GTPase 1)
- IFI6 (interferon alpha inducible protein 6)
- AMFR (autocrine motility factor receptor)
- TSPAN7 (tetraspanin 7)
- EPHX1 (epoxide hydrolase 1)
- SH2D1A (SH2 domain containing 1A)
- STMN2 (stathmin 2)
- GPNMB (glycoprotein nmb)
- MN1 (MN1 proto-oncogene, transcriptional regulator)
- CPE (carboxypeptidase E)
- TPGS2 (tubulin polyglutamylase complex subunit 2)
- SERPINF1 (serpin family F member 1)
- KAT2B (lysine acetyltransferase 2B)
- RGS5 (regulator of G protein signaling 5)
- CD200 (CD200 molecule)
- XIST (X inactive specific transcript)
- IDS (iduronate 2-sulfatase)
- IFIT1 (interferon induced protein with tetratricopeptide repeats 1)
- SEL1L3 (SEL1L family member 3)
- IFI27 (interferon alpha inducible protein 27)
- SSR3 (signal sequence receptor subunit 3)
- LTBP1 (latent transforming growth factor beta binding protein 1)
- MICB (MHC class I polypeptide-related sequence B)
- ISG15 (ISG15 ubiquitin like modifier)
- CTSS (cathepsin S)
- ADD3 (adducin 3)
- CCL20 (C-C motif chemokine ligand 20)
- LTB (lymphotoxin beta)
- KCNJ2 (potassium inwardly rectifying channel subfamily J member 2)
- CTSB (cathepsin B)
- LEFTY1 (left-right determination factor 1)
- GPX3 (glutathione peroxidase 3)
- CREG1 (cellular repressor of E1A stimulated genes 1)
- EGR1 (early growth response 1)
- TFPI2 (tissue factor pathway inhibitor 2)
- WIF1 (Wnt inhibitory factor 1)
- MAGEA6 (MAGE family member A6)
- BHMT2 (betaine--homocysteine S-methyltransferase 2)
- CXCL8 (C-X-C motif chemokine ligand 8)
- LRRC17 (leucine rich repeat containing 17)
- TGFA (transforming growth factor alpha)
- BBLN (bublin coiled coil protein)
- CIB2 (calcium and integrin binding family member 2)
- IGFBP3 (insulin like growth factor binding protein 3)
- VNN1 (vanin 1)
- TPP1 (tripeptidyl peptidase 1)
- RPS5 (ribosomal protein S5)
- GBE1 (1,4-alpha-glucan branching enzyme 1)
- SERPINE2 (serpin family E member 2)
- C2 (complement C2)
- PLS3 (plastin 3)
- HMOX1 (heme oxygenase 1)
- CXCL3 (C-X-C motif chemokine ligand 3)
- FMO2 (flavin containing dimethylaniline monoxygenase 2)
- SCGB2A1 (secretoglobin family 2A member 1)
- RBP1 (retinol binding protein 1)
- SCD5 (stearoyl-CoA desaturase 5)
- CTTN (cortactin)
- QPRT (quinolinate phosphoribosyltransferase)
- RGS16 (regulator of G protein signaling 16)
- VTCN1 (V-set domain containing T cell activation inhibitor 1)
- CLU (clusterin)
- CTSO (cathepsin O)
- TPMT (thiopurine S-methyltransferase)
- EGR3 (early growth response 3)
- SERPINA3 (serpin family A member 3)
- BIRC3 (baculoviral IAP repeat containing 3)
- SFRP1 (secreted frizzled related protein 1)
- GPM6A (glycoprotein M6A)
- CCL8 (C-C motif chemokine ligand 8)
- ADA2 (adenosine deaminase 2)
- HBB (hemoglobin subunit beta)
- SERPINA5 (serpin family A member 5)
- ISYNA1 (inositol-3-phosphate synthase 1)
- SNHG32 (small nucleolar RNA host gene 32)
- FOLR1 (folate receptor alpha)
- H1-2 (H1.2 linker histone, cluster member)
- LOC100505650
- GLUL (glutamate-ammonia ligase)
- IFIH1 (interferon induced with helicase C domain 1)
- ICAM1 (intercellular adhesion molecule 1)
- NUPR1 (nuclear protein 1, transcriptional regulator)
- BHLHE40 (basic helix-loop-helix family member e40)
- RSAD2 (radical S-adenosyl methionine domain containing 2)
- IGFBP2 (insulin like growth factor binding protein 2)
- PCK1 (phosphoenolpyruvate carboxykinase 1)
- IFIT2 (interferon induced protein with tetratricopeptide repeats 2)
- IFI44L (interferon induced protein 44 like)
- MPP1 (MAGUK p55 scaffold protein 1)
- EIF5A (eukaryotic translation initiation factor 5A)
- SCG2 (secretogranin II)
- BPIFA1 (BPI fold containing family A member 1)
- HNRNPL (heterogeneous nuclear ribonucleoprotein L)
- VAT1 (vesicle amine transport 1)
- ENO2 (enolase 2)
- DHRS3 (dehydrogenase/reductase 3)
- AQP9 (aquaporin 9)
- OVGP1 (oviductal glycoprotein 1)
- SORD (sorbitol dehydrogenase)
- MAGEA3 (MAGE family member A3)
- CD84 (CD84 molecule)
- 1060P11.3
- ADAMTS1 (ADAM metallopeptidase with thrombospondin type 1 motif 1)
- FOSB (FosB proto-oncogene, AP-1 transcription factor subunit)
- SNX10 (sorting nexin 10)
- TUSC3 (tumor suppressor candidate 3)
- ACKR3 (atypical chemokine receptor 3)
- LDHB (lactate dehydrogenase B)
- RIOK3 (RIO kinase 3)
- SLC27A2 (solute carrier family 27 member 2)
- ALDH5A1 (aldehyde dehydrogenase 5 family member A1)
- MAN2B2 (mannosidase alpha class 2B member 2)
- IER3 (immediate early response 3)
- CLEC7A (C-type lectin domain containing 7A)
- TFDP2 (transcription factor Dp-2)
- ITFG1 (integrin alpha FG-GAP repeat containing 1)
- CFI (complement factor I)
- AQP1 (aquaporin 1 (Colton blood group))
- PTGS2 (prostaglandin-endoperoxide synthase 2)
- RRAGD (Ras related GTP binding D)
- PRAME (PRAME nuclear receptor transcriptional regulator)

Decreased expression (78):
- AHNAK (AHNAK nucleoprotein)
- ANXA3 (annexin A3)
- AURKA (aurora kinase A)
- BAG3 (BAG cochaperone 3)
- CCNA2 (cyclin A2)
- CCNB2 (cyclin B2)
- CDC25A (cell division cycle 25A)
- CDC25B (cell division cycle 25B)
- CEACAM6 (CEA cell adhesion molecule 6)
- CENPA (centromere protein A)
- CKS2 (CDC28 protein kinase regulatory subunit 2)
- CSE1L (chromosome segregation 1 like)
- CTNND1 (catenin delta 1)
- DCLK1 (doublecortin like kinase 1)
- DDIT4 (DNA damage inducible transcript 4)
- DKK1 (dickkopf Wnt signaling pathway inhibitor 1)
- DNAJB1 (DnaJ heat shock protein family (Hsp40) member B1)
- DPYSL2 (dihydropyrimidinase like 2)
- EAPP (E2F associated phosphoprotein)
- FEN1 (flap structure-specific endonuclease 1)
- GAS1 (growth arrest specific 1)
- GAS2L1 (growth arrest specific 2 like 1)
- HMOX2 (heme oxygenase 2)
- HPGD (15-hydroxyprostaglandin dehydrogenase)
- HSPA8 (heat shock protein family A (Hsp70) member 8)
- HSPH1 (heat shock protein family H (Hsp110) member 1)
- IGFBP4 (insulin like growth factor binding protein 4)
- ITGA6 (integrin subunit alpha 6)
- JMJD6 (jumonji domain containing 6, arginine demethylase and lysine hydroxylase)
- KCTD12 (potassium channel tetramerization domain containing 12)
- KEAP1 (kelch like ECH associated protein 1)
- KIF20A (kinesin family member 20A)
- KRT14 (keratin 14)
- KRT15 (keratin 15)
- KRT6B (keratin 6B)
- LBR (lamin B receptor)
- METTL3 (methyltransferase 3, N6-adenosine-methyltransferase complex catalytic subunit)
- MKI67 (marker of proliferation Ki-67)
- MRPL15 (mitochondrial ribosomal protein L15)
- MRPS12 (mitochondrial ribosomal protein S12)
- MYBPC1 (myosin binding protein C1)
- NFIB (nuclear factor I B)
- NNMT (nicotinamide N-methyltransferase)
- NOP56 (NOP56 ribonucleoprotein)
- NPY1R (neuropeptide Y receptor Y1)
- NR2F2 (nuclear receptor subfamily 2 group F member 2)
- NUP85 (nucleoporin 85)
- NXN (nucleoredoxin)
- PCNA (proliferating cell nuclear antigen)
- PLCXD1 (phosphatidylinositol specific phospholipase C X domain containing 1)
- PLK1 (polo like kinase 1)
- PMP22 (peripheral myelin protein 22)
- PNP (purine nucleoside phosphorylase)
- POSTN (periostin)
- PPP3CA (protein phosphatase 3 catalytic subunit alpha)
- PUF60 (poly(U) binding splicing factor 60)
- PXDN (peroxidasin)
- RASA1 (RAS p21 protein activator 1)
- S100A10 (S100 calcium binding protein A10)
- S100P (S100 calcium binding protein P)
- SERPINB5 (serpin family B member 5)
- SFN (stratifin)
- SLC38A2 (solute carrier family 38 member 2)
- SOX9 (SRY-box transcription factor 9)
- STIP1 (stress induced phosphoprotein 1)
- SUV39H1 (SUV39H1 histone lysine methyltransferase)
- TACC2 (transforming acidic coiled-coil containing protein 2)
- TCN1 (transcobalamin 1)
- TGFBR2 (transforming growth factor beta receptor 2)
- TMPO (thymopoietin)
- TRAM2 (translocation associated membrane protein 2)
- TRAPPC3 (trafficking protein particle complex subunit 3)
- TRIAP1 (TP53 regulated inhibitor of apoptosis 1)
- TUBA4A (tubulin alpha 4a)
- UBE2C (ubiquitin conjugating enzyme E2 C)
- VCAN (versican)
- ZBTB16 (zinc finger and BTB domain containing 16)
- ZFP36L2 (ZFP36 like 2 zinc finger CCCH-type)
